Gene list: RET knockdown 96h HCC515
Species: Homo sapiens
Database: Enrichr library L1000 Kinase and GPCR Perturbations
Set type: genes differentially expressed after knockdown, knockout, mutation or overexpression of the named gene
Resource: https://clue.io/

Up-regulated or higher (300):
ABCE1 ABCF2 ADAMTS7 AICDA AKAP5 ANGPT4 AOC4P AP1G1 AP4S1 ARCN1 ARFGAP2 ARHGAP10 ARHGAP25 ARPC5L ASMTL-AS1 ATP2A3 ATP2B3 ATP5F1C AVPR2 AZGP1P1 B4GALT6 BAAT BBS10 BET1L BICDL1
C2CD3 CAAP1 CACNA2D1 CALM2 CALR CAP2 CATSPERB CAV3 CCDC92 CCNF CD22 CD40LG CD93 CDC25B CDC37L1 CDC6 CDH4 CDK13 CEBPE CEP63 CEP68 CHKA CHM CHORDC1 CHRNB3
CNGB1 CNTRL COMP CRACDL CREB3 CRYBB2P1 CTAGE1 CTNS CYB5R3 CYP2A7P1 DCUN1D4 DET1 DGCR6L DGLUCY DHDDS DHRS3 DHX34 DLEU2 DLGAP5 DMD DNAI7 DOK2 DONSON DRD2 DRG1
DTX2 DUSP7 DUX4L8 DYM EAPP EIF3M EIF4A1 EPB41L5 ERAP1 ESRRB ETNPPL ETV6 EXOG FAM107A FAM120C FAM182B FAM86C1P FCGR1A FGF22 FGF8 FGR FLJ20712 FPGS FUBP1 G3BP1
GABRA4 GAS1 GDF15 GNAT1 GOSR1 GPR176 GPX5 GRIA1 GRIN2D GRM3 H2BC11 HABP4 HAUS6 HCG4 HELLS HEXA-AS1 HIF1A HNF1A HOXA6 HOXD13 HOXD3 HTR2C HTR7 ICAM3 IFIH1
IGF2-AS IKBKB IL12RB1 IL5RA INSIG1 INSL6 ISYNA1 JAK3 KANK3 KATNBL1 KCNIP1 KIF25-AS1 KIN KLHL35 KRT18 L3MBTL1 LINC01963 LLPH LOC100130741 LOC100288594 LOC284244 LOC92249 LRAT LRIT1 MAGEB1
MAGEB3 MAML3 MAPK4 MCHR1 MCM3AP-AS1 MCM5 METTL4 MINDY2 MLL4 MMRN2 MRPL19 MRPS18C MSH3 MTNAP1 MTOR MYCNOS MYLK MYRF NAGK NARS1 NCKIPSD NCR3 NDUFV2 NEU2 NEUROG3
NF1 NGB NOP14-AS1 NTN3 NUCLEOLIN ODR4 OPRL1 OR12D2 OR2B6 OR3A1 OR7A17 OR7E19P PARP11 PCDH11X PCDHA2 PCDHGA11 PCDHGA3 PCDHGA8 PDGFB PDIA2 PECR PELO PIK3C2B PILRB PLAAT2
PLCL1 PLEKHA2 PLEKHA6 PLSCR2 PLXNB3 POU3F3 POU3F4 POU4F2 PPY2P PSCA PSG7 PVT1 PYGO1 QTGAL RAD51 RAD52 RALBP1 RAPGEF3 RERGL RHOC RNPEP RPL7 RPS19 RPS23 RSPH6A
S1PR1 S1PR2 SARDH SCLY SCN3B SCN8A SCNN1D SCRG1 SCUBE2 SEC14L3 SELPLG SEMA3D SETDB1 SH2B2 SIM1 SIRT5 SLC1A6 SLC27A3 SLC6A11 SLC9A5 SLCO5A1 SLITRK3 SNTG2 SPAG11A SPART
SPATA31C2 SPATA6 SPIN2A SPTAN1 SRM SRRM1 SSTR1 SSTR5 SSX7 STEAP1 STK38 SUV39H2 TAS2R16 TBX2 TCAF1 TCIRG1 TF TGIF2 TMA16 TMEM131L TNS4 TOX4 TRAIP TRANK1 TRAPPC13
TRBV10-2 TREML2 TRIM23 TRIM33 TTPA TUBG1 WDR41 XPC XYLB YWHAB ZCCHC4 ZFR2 ZMYM1 ZNF174 ZNF180 ZNF205-AS1 ZNF234 ZNF268 ZNF276 ZNF280D ZNF442 ZNF492 ZNF665 ZNF771 ZNF839

Down-regulated or lower (300):
PREX2, SFTPD, N4BP2L2-IT2, IL17RC, BCL9, JMJD6, RPS3, GOLIM4, PLAUR, ANAPC13, CALU, PEX5L, TRIM62, SLC17A4, CCS, RAD17, SH3GLB2, WDR55, RASSF8, SENP5, ZCWPW1, LSM7, VSIG10, CIRSR, SRPX2,
RPL13A, PLPPR2, SFSWAP, P2RX6, TCP10L, ROBO4, MID1IP1, TIMP1, AMIGO2, WDR25, BRAF, KCNJ1, SPATA2, PLEKHH3, TIMP3, RTL8C, NEUROD2, CYP7B1, EDA, RALY, FBXO9, APOL5, SLC7A6, SLC5A6, SCAND2P,
KIR2DS2, SLC35C1, PCDHB1, ST3GAL1, KIR2DS1, HAL, DIAPH2-AS1, TNNI3K, FOXD1, NPY5R, CALB1, YY1AP1, RANBP2, GPR31, KCNJ14, APBA1, KIR2DL2, DPY19L4, LY6E, CHST11, PSMD2, ZNF335, ADRB2, TNK1, ABCB9,
BAZ1A, DSCAM, SLC7A5, STAP1, PLEKHS1, H1-3, CPA1, TADA3, HIPK3, SOX2, ARL5A, SLC38A1, SMIM7, TMPRSS4, HTR3B, POM121L9P, SEMA4F, MKRN3, SLC35G2, CORO7, CYTH3, TPSD1, CDS2, AVP, POFUT1,
ASH1L, YIPF6, ZNF460, CBX8, PPP2R5D, SLC19A4P, MPC2, CAMKV, MICALL2, LZTR1, FBXO28, AVPR1A, DENND1B, ZBTB32, KIR3DL3, ASIC1, HSPB6, OGFOD2, ALOXE3, MOCS1, NPTX2, CHRD, DOK3, ABO, TBX4,
ARFGAP1, KHDC4, ADM, LIM2, HLA-DRB6, SARS1, RND3, TTTY15, OAS3, CYP2U1, TOP3A, MS4A1, HP1BP3, REM1, SLC66A1, UBXN1, KCNQ1DN, NPEPL1, BNIP1, LGR5, C3orf52, WNT10B, ADRA1B, XPO6, HAND2,
NABP2, TMUB2, PRX, GAB1, IFNA21, GNAS, ABCC8, LMTK2, SPP1, LHFPL2, IKZF5, PTMA, NEUROD6, ADCY1, ZNF223, KYAT1, EIF2AK2, PLEKHA5, TMEM183A, DZANK1, DPY19L1, FAM89B, KLHDC10, CEBPB, TWF1,
PRKAB1, SDC1, ITPK1, RPL31, LRCH1, SLC18A3, OR2S2, GABRR2, TCF3, MTMR10, SLC35H1, MTA2, KCNA3, TUBB6, TMEM8B, DNAJC22, RPS6KA6, ATG3, PFN1, RPAIN, BRMS1, KCTD2, PDC, PCIF1, TAS2R4,
TSR1, THRA, CDK5, GABRG3, MAN1B1, IMPG2, GABRQ, FHL2, LDHC, PLP2, ATP6V0C, BTAF1, CORO2A, BMP15, NTNG1, SPTLC1, ZNF286A, COX10, TACR1, NPPA, KCNA2, NETO2, PSMD9, PPFIA2, LETM1,
CCDC7, TFR2, CLUL1, PGPEP1, VIM, PRRG3, PRRG4, SFRP5, VDR, ARFRP1, EGR1, SRGAP3, TRIM48, AIPL1, PHC3, CNOT9, PAX8, LMO1, RPL3, LSM14A, CAMK2A, FOXRED2, DEPTOR, H2BC3, ZNF787,
HMCES, LARP1, LPAR1, ADAM20, DAB1, DOHH, SLC35F2, TMCO1, ASIC4, GNAO1, COX6A1, DUS1L, RAB40C, CAVIN2, BNC2, MARK2, AK2, RRN3P1, TMEM242, AGFG2, GPR45, MLN, VPS53, EIF1, NRF1,
DYRK2, PRORP, DDX47, PHF2, ICMT, NDUFA9, MAS1, ZBTB22, FKBP4, MYOD1, KCNS1, HDAC1, CRABP1, UBE2M, GOLGA1, CD63, GABRA1, CSRP1, C3orf36, LONRF3, YBX2, NDUFA13, CD6, TRAPPC3, PPP1R2
